Organism: Homo sapiens
Source: Enrichr library Sciplex Drug Perturbation Signatures 2025
Set type: genes differentially expressed after treatment with a drug or compound
Resource: https://jaspar.elixir.no/

Up-regulated or higher (499):
PACS1, DIP2B, SATB2, TET2, BRD4, TPM4, PARVA, SFXN2, DCAF6, BMPR2, EMP2, FLNB, NCAM2, WIPI2, QKI, GLCCI1, PERP, MMAB, ARFGEF3, TLK2, CD55, MAP1LC3B, AVL9, EP400, GOLPH3,
GPC6, MAP3K14, MALRD1, PPP1R21, GRSF1, RANBP9, PHLPP2, VEPH1, ANKRD11, FBXL20, NBEAL1, HDAC8, SULF2, PHIP, NIPBL, MCTS1, AMZ1, ROCK1, LURAP1L, MDM2, ATXN1, PLIN3, SLC6A14, PARD3B, BAG3,
TMED10, VAV3, ADAMTS19, MVD, INSR, FAM107B, SLC38A1, KANSL1, XPR1, UBE2D2, ELOF1, TEX14, DIAPH1, MIDEAS, UBR4, APPBP2, ANKRD40, SYTL2, SH3BP5, ARL15, PER2, IFRD1, DAAM1, B4GALT1, STK38,
H2BC8, OSGIN2, GSPT1, RERE, MAN1B1, GOLGA3, RASGRP1, PAN3, WIPF1, STARD10, DOCK6, TIPARP, MRPS21, IP6K1, LPCAT1, ZFP91, FBXO34, EXD3, KLHDC2, TOB2, PUM1, MAP3K1, MLPH, SPOPL, ATP6V0B,
GULP1, MCL1, NRIP1, EMC3, DRAM1, TSLIG1, EAPP, GATAD2B, AKAP8, TUFT1, SLC35E2B, CDH18, ARL6IP1, TMEM184C, DUSP16, RALGPS2, SIPA1L1, SEPTIN11, EHMT1, BMPR1B, ANKRD44, NUP88, ARHGAP12, PKP4, CLSTN1,
UBE2E2, TMEM117, DHCR7, PAK4, RAB11FIP3, CLIC4, SEMA3C, IST1, SLC20A2, PSD3, ZNF804B, SACK1B, CUEDC1, ATP1B1, MSI2, SOS1, SEMA5A, STX12, SLC25A25, TPM1, KIAA0319L, GRIK5, FHL2, KRIT1, ZER1,
MED13L, HIF1A, PTPRG, CNNM2, IGSF1, CUX1, BCAS4, CALCR, TOB1, PCDHB16, PHLDA3, AK1, PPP1R13B, SQSTM1, PTMS, STRN, MAPK3, PTPN14, TNFRSF11B, CAMK2D, ACTN4, EDN1, QRICH1, AFDN, TBL1X,
GRHL2, CRTC1, ZSWIM6, ELOVL2, ACIN1, EIF2AK2, PPM1D, TEAD3, MBTD1, MAP4K3, NALF1, SLC19A2, NXNL2, GAK, SBF2, CNNM4, ERBB4, GREB1, ZC3H18, KDM5B, RNF114, FUT8, HIPK3, PICALM, VCL,
DCPH1, ANXA3, SMG1, GDE1, PGR, GNB1, GAN, KDM2B, N4BP2L2, SCAF11, SLC24A3, FAM241A, GPRC5A, SPTBN1, PREX1, GREB1L, SGMS1, CDK19, EEIG1, PDCD4, VPS9D1, RIGI, LYPD6B, NCOA7, PAWR,
ABTB2, SYNRG, PKIB, DST, SNRNP35, FBXW7, OSBPL8, RCL1, AOPEP, ZCCHC7, RBM47, GSN, LMX1B, FAM120AOS, HSPA4, HSPB1, UST, BCAS3, IFT74, SYT1, SNTB2, DZIP3, RPS6KB1, LARP1, LMNA,
MAPK10, NCOA1, CORO1B, TBC1D22A, NECAB1, UBE2R2, VMP1, DNMBP, DNMT3A, CAV1, YEATS2, TMC4, FHIP1A, MYH9, SDC4, MLLT3, DTNA, GLRA3, ERRFI1, NAT8, AGR3, H2BC5, RDX, PARD6B, GNPTAB,
RND3, ARHGEF28, RRBP1, DNAJC13, SPAG9, PALLD, ANO6, PRUNE1, RAD23A, ETFA, FGD4, CTTNBP2NL, STARD13, PLXDC2, RAD9A, LGALS12, KANK2, THRB, ARF4, AAK1, ATP8B1, MPP2, OSGEP, VTI1A, CAPN8,
RPL18, UEVLD, GOLGB1, ALCAM, UBE2B, PNPLA8, NRCAM, BCL2L1, NMD3, PRCC, COX6C, GATA3, KLF6, UBE2H, FDFT1, FLVCR2, RPP38, LRRC1, SIK3, SRGAP1, SRGAP2B, ULK1, BICD1, LMBR1, DSTN,
KALRN, PHF3, SLC39A9, YWHAZ, TMEM64, CAMSAP2, TTC14, SFSWAP, RAD23B, ATP8B2, SNX31, LARGE1, PIK3C2A, WWP1, LMCD1, ITSN1, TRAFD1, NAALADL2, HNRNPF, GNGT1, MEIS1, MAML3, ST6GALNAC2, ABCA5, PLCXD3,
SPTSSB, PRUNE2, INPP4B, MED13, GPR137C, ATP6V1A, WAC, TPD52L1, FDPS, SLC26A2, RMDN3, IKZF2, FTH1, FHIT, DNAJB6, RPL19, IP6K2, ZBTB7A, CXXC5, BECN1, NCOA3, EEF1D, ESRP1, VWA8, MSL2,
ZNF706, PGPEP1, LGALS3, EPS15, MECP2, DCDC2, TBCE, FNBP1, TUG1, NEDD9, COMMD1, COL12A1, PLOD2, CAND1, FZR1, CASK, SORCS1, SSBP2, PKN2, LITAF, PDZRN3, TIMP3, NAV1, NFAT5, WEE1,
CREBRF, SAMD12, BLZF1, TXNRD1, HILPDA, ZNF644, ARFGEF2, EIF2AK3, MICU1, CCSER1, UBC, YPEL2, DMGDH, SLC25A36, CCDC6, ZNHIT1, SERINC5, GDF15, SPG7, ABAT, FUS, EPB41L5, NCKAP5, EEA1, SYTL4,
LTBP1, TBK1, FOXO3, PTPRK, PLCL1, ERC2, RGS6, NCEH1, RAP1A, SAE1, FERMT2, ZNF500, HERC4, MPZL3, FRMD3, KAT6A, IQSEC2, CNBP, FAM174B, SAR1B, SPTAN1, LOC102724023, NEO1, UGCG, ANXA2,
PHF14, MED12, SF3B1, H1-10, PPM1H, ABL1, KRT18, SENP5, KPNA6, CCDC148, PPP2R5E, CNKSR3, STC2, JMJD1C, ITPKC, PAPSS2, TOR1AIP2, ACER2, NOS1AP, H2AC6, CYFIP1, RSRP1, CSRP1, PPP2R2A, FGF13,
CTNNA3, IRS1, KIAA1217, KRT8, BCOR, SNX29, SS18, CLDN3, MYL12A, NIPAL2, TENM3, SLC39A10, APP, AMBRA1, KIF21A, RUNX1, NAA50, UGDH, UIMC1, XBP1, GPBP1L1, CYP1B1, TOP2A, RHOD

Down-regulated or lower (499):
RBL1, OGA, USP36, TCF7L2, RPS5, SLC39A6, MARK3, ACAP2, TMEM245, TFRC, HACD2, PEBP1, DEK, VPS53, PBX1, ZNF518A, MCM10, TMBIM6, SH3BGRL, TEAD1, ANKS1B, RPS24, RPL38, NCOR2, MBNL1,
TIAM1, CPT1A, SIL1, GPHN, PSMA4, TP53, SETDB1, ANKIB1, ZMYND11, KIAA1958, ANLN, NIPSNAP1, UCK2, KDELR1, NOP56, IFITM3, BRCA1, DNAJC11, RPL31, ANKRD17, FANCD2, RPN1, MRPS18B, PATJ, TOGARAM1,
GSE1, GEN1, PCYOX1, DENR, SMG6, TRAP1, ELP2, DHDDS, PTGES2, SMC1A, PRXL2A, NSMCE1, XPO1, MKI67, FGF12, CDC42BPA, LNPEP, SCAPER, KPNA3, DDX6, PIP4K2A, RPSA, TRIO, UBTF, CTNND2,
KPNB1, EVL, RPS21, MTHFD1, H3-3B, PCNT, FAM120A, SIN3A, KSR2, RPS27, CDK5RAP2, PRPF8, RPS9, CASP8AP2, RALGAPA1, POLR2L, WWOX, PCNX4, DOCK1, GNAQ, CD81, HM13, GFRA1, COX4I1, ZDHHC12,
RPS17, ZSWIM5, POLK, PTPRE, ASF1B, MRPL13, MCM4, UQCRQ, SEC11A, ABCC3, STRBP, ANKRD12, TAPBP, CHD3, RGS3, HELLS, CHD6, KYNU, TCF25, CAPZB, RPL5, TPI1, TPM3, CUTA, SMIM14,
BTBD7, ACTG1, VPS13D, HDLBP, HIVEP3, COX8A, NT5C2, CENPB, LRRFIP1, SDHA, NHP2, RPS14, TLK1, HSP90B1, ATXN7, RPL35, CDYL2, DSCAM, LRIG1, RPL10A, SUSD4, LGALS3BP, PCSK6, CLDN7, RPLP2,
PSMB7, FNDC3B, IGSF3, TPT1, DNAJC5, FBXO11, SENP1, RREB1, TTLL10, RPL28, TASOR2, PRKD2, SHANK2, SYAP1, ARSG, CALR, IFI6, VAV2, CTSD, TMSB10, SLCO3A1, MTG2, SOS2, MACROD1, ZNF367,
XRCC2, TRIM28, BCLAF1, RPL30, HEXA, ATAD2, DCAF7, TBCD, RCC1, TMED8, NUP210, TMED3, MYBL1, VPS13B, LOC112694756, SERPINA3, TUBB, CBX5, PTMA, BRAF, MLXIP, BPTF, RPL36A, RPS3, QSER1,
AZIN1, AP2S1, RABL6, HUWE1, N4BP3, RPL7, PARD3, SPIDR, DYNC1H1, RAD51B, FANCA, COP1, KCNK1, NAA15, GMPS, CHD4, CLTC, SLC1A5, FLNA, EEF2, P4HB, KMT2C, PRKDC, MICU2, NUP160,
SQLE, HSPA8, PBX3, HMCN1, JARID2, RPLP1, ALMS1, PRRC2B, PMEPA1, POTEF, RBFOX2, CENPP, HLCS, SASH1, SON, PPM1G, FUBP1, CCND1, CDV3, NCAPG2, EIF4B, RPL37, TRRAP, DICER1, RPAP2,
LY6E, TUBD1, TK1, RBBP5, PDXDC1, RPS8, EIF4G1, ANK3, MCM7, ZFP64, TUBA1B, TGOLN2, BASP1, NUCKS1, FXYD3, APBB2, WDHD1, CA12, ITGB4, USP34, KCNC3, PSMD6, RPS29, RANBP17, BCAS1,
ANAPC5, SYCP2, PRLR, MBNL3, CHD1, ASH1L, SEL1L, MAP3K2, MYO1E, SKA2, CHLSN, SYNE2, SRPK1, SLC7A2, CCNI, THBS1, RAB22A, APRT, ATP2A2, MPHOSPH8, KTN1, MYO10, USP13, NSMCE2, AFAP1,
PABPC1, ARHGAP10, HSP90AB1, FMN1, RMND1, LSG1, EIF3I, SBNO1, MAST4, ZFAND3, PRRC2C, CYBA, PPP2R3A, CNOT4, CDC42BPB, RPL7A, ASPM, LARP1B, TRAM1, RPL32, TFF1, PUS7, MAP3K20, RPS12, VPS72,
TRIM33, ZZZ3, RBPMS, WASF2, SLC4A7, FANCC, SGCG, ICE1, CSE1L, U2SURP, FNBP4, NELFE, NEBL, RAB31, PPIB, WDR33, NR2F2, NPNT, ACBD6, EIF5AL1, HS3ST3A1, CD63, HEATR6, DPY19L1, SIPA1L3,
LRP10, THSD4, RPL29, PXDN, SSR3, RPS18, PPDPF, PRKCSH, BRK1, RPS6KA5, FOXP1, LDLRAD4, GMDS, PSMD1, PRDX5, TMEM150C, RPL4, TBC1D31, ABHD12, KAT6B, SLC25A15, JPT2, RNF24, WWC1, ENO1,
L2HGDH, TANC2, CALM2, KNTC1, RPS27A, PPP2R5C, GLG1, BRIP1, BSG, RAB2A, MMS22L, UTRN, TLE1, PSMC5, RPS19, GAPVD1, SMIM44, PUM3, DHTKD1, EML4, MACROD2, DNAJC1, RPL13A, MAP2K4, HSPA5,
UBB, TATDN1, LAPTM4B, HIPK2, ABHD18, DGKH, TRAPPC9, SETD3, RNF213, MYO5A, RLF, AGO2, ZRANB3, SSR4, RPL35A, SEC31A, HSP90AA1, CSDE1, BMP7, BRCA2, NIN, SCCPDH, PBRM1, PDS5A, MASTL,
XXYLT1, BRI3BP, ANP32B, COG5, FANCI, VDAC2, PSMB1, VKORC1L1, CYRIB, DIDO1, MRTFB, ADGRV1, GNA14, MYO1B, IQGAP1, LRP5, AGR2, SET, PITPNC1, RSF1, COL4A5, POLE, BIRC6, IMMP2L, RCOR1,
MIS18BP1, DHX9, PSME1, COX6A1, GAPDH, UBA1, KIF2A, E2F3, ZNF512B, SNRPB, KCNK6, RAD51C, RPL8, CDC123, SLC9A7, CANX, ZFHX3, NOTCH2, RFX7, TMPO, PIK3CB, ZC3H14, FAU, PEAK1, PPP6R3,
CEP350, SDK1, STIP1, TM7SF2, PDE8A, LMNB1, STIL, RPS2, HNRNPA1, USP32, HECTD4, ERBB3, ELAPOR1, CCDC47, RBM5, NCOA2, IGFBP5, SRPK2, CHCHD2, NFIB, NOP58, CEP95, ARPC2, MROH1

Gene set: MCF7 ENMD-2076 L-TARTARIC ACID 1ΜM 24H
